# CPC013 PC3 24H-floxuridine-10.0

Organism: Homo sapiens
Source: Enrichr library LINCS L1000 Chem Pert
Set type: genes differentially expressed after treatment with a drug or compound
Resource: https://clue.io/

Up-regulated or higher (33):
PTK2B CRB1 RARB APEH IGHM PRDX3 ABHD6 APOA1 CAPZA2 NPBWR2 UTP25 ABCA1 DCAF11 AP2S1 DDB1 HLA-DRA ITGB3 NR2F6 ARHGAP35 ARSD APMAP IGFBP2 TMEM97 PMPCA EN1
ST3GAL6 ABAT MRM1 NOS3 ASMT EPS8 GYS1 PNLIPRP2

Down-regulated or lower (18):
ACTB, CD33, COL4A3, CTSE, FGFR1, H2BC8, KAT8, KLF9, POLR1HASP, STX4, ZNF839, ZNF84, ZNF93, ZNHIT1, ZNRF4, ZP2, ZPBP, ZRSR2
